Organism: Homo sapiens
Source: Enrichr library RNAseq Automatic GEO Signatures Human
Set type: genes differentially expressed between conditions of a GEO RNA-seq study

Up-regulated or higher (250):
DNAJB11, LYPD6B, FIBIN, NTN4, CTSD, CCPG1, KIF26B, MTSS2, STRCP1, MUC1, PTX3, GCLC, PAQR6, RPLP0P2, KRT16, ADGRG1, IRS2, ALDH6A1, GPNMB, PPP1R15A, RAB38, PLA2G4F, KLF5, NCF2, PIR,
ALPK1, EPS8L2, RASSF5, CLDN7, SERP1, OLFML2A, RRAD, CTD-2545G14.7, THBS3, GPCPD1, DSG3, GTPBP2, GOT1, NUPR1, AC007325.2, LGALS7, DUSP1, UPP1, RASSF6, CERS3, TMEM184A, DST, LCN12, TACC2, AGR2,
PLA2G6, PITPNM3, AIFM2, MPC1, MXI1, TGIF1, HKDC1, AKTIP, LRAT, KLHDC7B, SOX6, RARG, SPRR2D, LY6D, SLC44A4, ACSL1, LAMP3, CCNA1, CASZ1, SLC29A4, ABCA12, PRPH, CLCN3, SLC6A9, WSB1,
GK, LETMD1, HERPUD1, ZNF83, PAQR7, SYVN1, HID1, EVPL, CRYAB, RNF185, BEX2, FUT3, SLC25A29, NBR2, IZUMO4, UNC5B, COL21A1, KLF4, SPRR1B, ERICH2, MANF, JUNB, FOS, HK2, CLIP4,
CLGN, MAL2, SLC22A15, PCDH1, BTG1, SGPP2, CPSF4, GDF15, H2AC6, H6PD, SYTL1, FADS3, RUBCNL, DNAJB9, GSE1, TINCR, HSPB1, BCAM, BAG1, MST1, MSTO1, NMRK1, NDRG1, SYT7, RNF144B,
EEIG1, ESRP1, PABPC1L, ZFP36, TTC17, ABCG1, ALS2CL, ATP6AP1L, SESN2, WFDC5, SEPHS2, CBX4, SNHG32, SDCBP2, PHYHIP, SEC11C, GABARAPL1, CRELD1, ZSCAN31, TRIM29, PTP4A1, MLXIPL, BAMBI, RASA4, EPHB3,
MMP28, CRELD2, WIPI1, INPP5D, WARS1, WNT10A, OCLN, NOTCH3, GREP1, HYOU1, KLHDC8B, MOCOS, VEGFA, MKNK2, ASS1, GOLGA2P7, GDPD2, TMEM168, ACAP2, MYO15B, PHYKPL, ETS2, ERO1B, ADM, PLPP5,
PTGES, ARHGEF4, CYFIP2, DMGDH, PNRC1, SMIM14, VWA5A, CEBPD, LURAP1L, HSPA5, ADHFE1, RAPGEFL1, NFE2L2, EXOSC6, ZBTB7B, NUCB2, STC2, THBD, NECTIN1, TPD52L1, GFPT1, TRANK1, CRYBG2, ABCA2, PLCD1,
ISCU, USH1G, ETNK2, MDM2, ZNF185, TMC4, SEL1L, SLC67A1, CMKLR2, CDKN1A, MIA2, AIF1L, WFS1, TMEM50B, BTG2, CREG1, ABHD4, IL20RB, ST6GALNAC2, PLTP, CD55, ARFGEF3, SLC2A1, SACK1F, ARSG,
ZFAND1, GULP1, SAT1, DDIT3, C22orf23, C7orf57, KITLG, CSTA, NKPD1, TLCD2, PNLIPRP3, SLPI, NOXA1, MAP1LC3B, ELOVL7, SLC22A31, LY6G6C, TGM1, PLA2G12A, UPK3BL1, FBXO25, PLA2G4B, TMEM125, FOSL2, NIBAN1

Down-regulated or lower (250):
ISG15, KCNJ15, SMC4, TCF19, FANCD2, HELLS, NUAK1, GTSE1, VEGFC, PIK3CD, ERCC6L, MYBL2, S1PR3, PARP14, CEP128, HSP90AA1, MOB3B, PDCD1LG2, CDA, FEN1, WDR76, MCM6, SCARA3, ESM1, ARHGAP29,
CIT, KPNA2, SPARC, CCNF, BUB1B, SRPX, LPIN1, MAMDC2, SLC16A2, BCAR3, EHD1, DOCK4, HNRNPM, BLM, RRM1, MELK, ARHGDIB, STMN1, CENPF, TACC3, HERC6, SCG5, RAD54L, MCM3, SPC24,
PARP9, TUBB, TICRR, DPYSL3, PRR11, NCAPG, HS3ST2, ASF1B, S1PR1, CKAP2L, ACAT2, AURKB, ECT2, THBS1, SEMA7A, FGFBP1, TNFRSF6B, ESCO2, IFITM1, NOS1, PLK1, ITGA2, NCAPH, ARHGAP11A, NUF2,
DDX60L, GRK5, COL12A1, SPAG5, PTHLH, ETS1, KIF2C, HMGB1P5, PAQR4, SACK1D, NFE2L3, ETV4, NEIL3, OAS2, MAN1A1, SERPINE1, MARCHF4, RRM2, CDC45, CD276, SMTN, CDCA8, SMURF2, EPN3, CNN3,
NEK2, FANCI, TMPO, BIRC5, EPB41L2, HMMR, TTK, CENPN, CDC25A, KIF11, INCENP, TUBA4A, CDCA5, CENPE, AC090094.1, GJC1, DTL, OAS3, FADS2, CCNB2, CCNB1, CHAF1A, RFC2, KIFC1, INHBA,
LMNB2, TUBG1, CEMIP2, SPHK1, RFC3, DNMT1, UBE2C, POLA2, NF2, EBP, PBK, NCAPD2, GINS1, SHCBP1, IFIT3, COL8A1, FAM111B, STAT1, BUB1, CCNA2, FHOD1, DPYSL2, KIF18B, MCM4, CEP55,
RIGI, VCL, DDIAS, MSN, GAS6, ITGB6, RACGAP1, NEDD4L, TOP2A, PMEPA1, NUSAP1, ZBED2, GINS4, CENPO, EXO1, NDC80, NAV3, CDKN3, PCDH7, KIF20A, MKI67, DDX60, GPR176, TRIP13, CLSPN,
KIF20B, AURKA, DHFR, ACLY, DTX3L, SMC2, PALM2AKAP2, TINAGL1, SKA3, KIF4A, DEPDC1, DLGAP5, DIAPH3, TBX3, ANTXR2, INSIG1, ARHGAP25, MCM7, PRC1, ACSS2, COL22A1, CDK1, ANLN, LMNB1, GINS2,
PLK4, AKAP12, HJURP, WNT7A, CKS2, MX1, SAMHD1, IFNK, TUBA1B, ORC1, HMGB3, EFNB2, CYP27B1, PSMD2, NAV1, FASN, GALNT6, UHRF1, SHROOM3, BMAL2, COL4A1, XAF1, FOXM1, TMEM200A, CIP2A,
TRIM14, MMP2, SLC8A1, KIF23, MVD, ENC1, SLIT2, ITGB5, ZWINT, CD274, CDK2, RAB3B, TK1, TPX2, STIL, MCM10, FIRRM, RAD51, UTP20, MAD2L1, SETBP1, CDC20, AXL, MCM5, TUBA1A

Gene list: Differentiation Derepression Fate Determining GSE133738 1
Study: GSE133738
